# CRCGN015_MCF10A.WT.HP_24H:P20

Organism: Homo sapiens
Source: Harmonizome dataset Carcinogenome Chemical Perturbation Carcinogenicity Signatures
Set type: small molecule perturbation
Association: gene-small molecule perturbation associations by differential expression of gene following small molecule perturbation
Measurement: gene expression by L1000 assay

spironolactone 33.72 um perturbation at 24 h in MCF10A.WT.HP (Carcinogenome)

Increased expression (353):
H2BC12, TMEM50A, FHL2, CXCR4, RELB, INPP4B, TAF2, MSRA, ID2, ADGRE5, GFOD1, GPER1, LYN, CEMIP2, AOC1, SIRT3, CNRIP1, PCCA, HBA1, DNAJB2, IGF1R, SH2D2A, VOPP1, TMEM242, GPR87,
DPP6, SMNDC1, CTLA4, ACAA1, DECR1, DCUN1D4, ZNF75D, LGMN, H2AC6, SH3GL3, LRP10, H2BC9, OR5I1, PIK3C2A, GNLY, OMG, SMAD3, KLRC1, DNAJA2, CEP83, SLC20A2, ZNF195, FGF9, ATP1B3, ZHX2,
KCNJ10, USH1C, FNTA, APOBEC1, GALNS, ATG2B, ZMPSTE24, TMEM9B, S100G, S100A4, CASP7, SPOCK2, TRAPPC10, KLRD1, H1-2, RHBDF2, PIK3C3, CD8B, FAM131B, COL4A1, GZMH, CCL4, CCL5, KLRC4, RASL11B,
GNGT2, KERA, TPMT, KLRC3, LSR, CDKN1C, BMP1, B3GAT1, YAF2, OPRPN, SLC25A13, GCC2, DYNC1LI2, RGCC, GTPBP8, ZDHHC6, CLCN6, IKZF2, TM9SF3, H2BC5, FASLG, CLEC4E, MAST2, ATP6V1G2, CACNB4,
PLAG1, UBE2V2, ASCC3, GAN, STYK1, LRRTM2, LHPP, FGF20, ECD, EIF3J, TNFRSF9, AGO2, PLCD1, SLC2A1, EIF4A2, DLX6, HOXA5, NALF1, AIG1, IKZF3, EFS, PYHIN1, CYSLTR2, CYTH1, DPY19L4,
BRINP2, CAMKMT, BACH2, ATP1B2, YIPF1, TMEM59, HTR1F, MYLK3, IQSEC3, EFHD1, TSG101, CYP3A43, PRKCD, SPATA2L, TUBG2, UGT8, SPAG4, KLHL36, PHF14, SNTG1, WDR44, ERMAP, RNF111, H2BC4, CNTNAP1,
FBXO40, TBX21, GABRA4, HSD11B2, PLAUR, AOPEP, SYNDIG1, TUBB2B, ASCL3, ZXDB, NOTCH1, UBXN2B, LAG3, PPP2R2B, LAMTOR3, GBP2, PLCG2, PSG11, KCTD11, GBX2, IDS, SLC35B1, KLHL2, KIF5A, VNN1,
MKNK1, DHRS7, SYF2, TSGA10, OPTN, KIR3DL2, NPY4R2, LNPEP, CHRNB3, GAGE1, ANKRD10, MAP1LC3C, KRT36, RNF39, CYLD, DRP2, THOC1, EN2, PRELID3A, LAMB3, SACM1L, EDAR, PDGFA, NPY2R, CRABP2,
NIPSNAP3B, TGM4, APBB2, TEX14, DEPTOR, CST7, ZNF223, KMT5A, SOX2, IRAK4, FBXW10B, SLITRK2, SLC22A6, SIRT2, IL22, ITGB7, PLCL2, RIOK3, QSER1, ECH1, TMEM120B, DUSP11, TSC1, SMIM29, PSG2,
MAP1LC3B, A1CF, CDKL3, TTC21B, KRT16, MTDH, FBXO46, LGI1, VDR, SNCG, ANO3, WDR33, PTPN7, SERPINA1, CAB39L, PDCD4, ATP8B4, RAG1, EOLA1, TNNT2, SESN1, GSE1, SRP14, RDH5, SARAF,
PDE1C, COL17A1, IRGQ, THY1, TRAF3, KIR2DS2, TFDP2, SIM1, COL18A1, NPPB, TXK, COMP, PAMR1, SLC10A3, EPS8L2, CSRP3, SHC3, RASA4, TMEM127, ZNF286A, HIVEP2, CTSE, GRIA3, COL2A1, TRAM1,
ST14, TWSG1, TNFRSF10B, GABRB1, MTMR10, KIR3DL1, IL15, VAV3, P2RY10, DRD1, PDE11A, IFNGR1, CIRSR, VPS13B, CEMIP, SMPDL3A, LSM1, KRT20, CTAGE1, CRTAM, GAS2, DCAF13, SRC, MS4A1, CAPZA2,
NPHS2, SLC12A5, FAT1, HGSNAT, EPS8L3, KLRC4-KLRK1, SULT1B1, TDG, ANKRD46, MMP12, TBX3, GML, DMPK, MBOAT2, PUF60, SNTB1, ZNF532, FXYD7, ADTRP, MYH7B, GHR, TYW1, TRPS1, MYO16, STUM,
TSPO2, H2AC19, OR12D3, NEMF, TRIM49D2, PPEF2, GPT, TNFSF18, H2BC21, DUSP14, TAS2R16, NDUFAF5, QPCTL, DDX52, CHRNA1, SPINK4, KCNK2, BCAS1, EDN2, CD37, RAPSN, REV1, TAS2R13, ZNF821, MED13,
LGI2, WRNIP1, OR2B6

Decreased expression (246):
CDC45, DDIT4, LBR, POLR2I, CRTAP, COG7, CNDP2, SCYL3, KIF14, INTS3, KIFBP, UBE2C, HIRIP3, HMGCS1, PSRC1, MYBL2, CDC20, NLRP4, CHMP4B, PYCR1, SNX6, DSN1, DHPS, TKT, VANGL1,
MRPL12, TTC31, NGRN, CENPM, STUB1, PAGR1, HMG20B, NCAPG2, ASPM, TAC4, KIF20A, TSEN2, CKS1B, TUBG1, HJURP, MEA1, MCM3, ERCC6L, DNAJA3, MSMO1, CDCA8, CDK4, PGM1, CDT1, TTK,
POLE, AARS1, CYREN, FOXM1, CDKN3, PALB2, PLK1, RPL39L, MRPS2, TCFL5, SLC37A4, CLPP, MYG1, ACOT8, ASF1B, LYRM1, DCLRE1B, NCAPH, CDK1, MRPS16, GINS4, POLE2, ADNP2, RNF167, MIS18A,
CHAF1A, CHAF1B, UQCRC2, DNMT1, FAAP100, RNASEH2A, STX10, CCNA2, CETN3, CDCA3, TACC3, FAH, POLA2, CANT1, AURKA, NHP2, MCM5, NHLRC2, INSIG1, RUSF1, CENPS-CORT, PAM16, LRIG1, GDF15, AMZ2,
MEPCE, UQCRC1, RBM12B, PSMC3IP, POLD1, TUBA1C, SLC5A6, FANCI, HAX1, PRC1, SGSM3, BRCA1, NDUFS2, FIBP, FASTKD5, UQCR10, EIF3CL, TIMP1, KEAP1, CERT1, SAC3D1, DARS2, IARS2, SUV39H1, OXA1L,
MAGI1, KCTD12, FARSA, APEH, USP13, RFXANK, TUBA1B, DTL, TROAP, THAP7, PSMG1, TBC1D10B, SGF29, CD320, OXLD1, PCCB, PSMD6, STXBP2, OSGEPL1, CCNF, UQCRFS1, PXMP4, ALG3, EXO1, NDUFAF3,
MKI67, GET3, RBM14-RBM4, REXO5, UBFD1, BLMH, SLC25A11, RACGAP1, CENPA, ZNF551, TMEM147, POGK, SNX17, COG2, YIF1A, DONSON, KIF4A, MCM10, POP7, PIR, KIF15, HMGN2, CENPI, PAIP1, RFC2,
ZNF672, TOMM34, LAMTOR2, LAS1L, TPX2, TXNL4A, KNOP1, CCNB1, TSPAN4, SPAG5, NIBAN1, FEN1, NAGA, POLA1, TRAPPC8, GTF3C4, ANKMY2, TRMT5, KIF23, ZNF200, RGS2, SPC25, ADAMTS1, SKA1, HAUS4,
NTHL1, TUFM, SSRP1, ALCAM, PPP1R3D, BCL7B, HGS, EIF4EBP3, RNF130, BIRC5, MTG1, NUDC, SYBU, GPR65, PTTG1, RMI1, NDUFS7, CD34, NUDT1, BCL7C, EMC9, FANCG, DHCR7, TUBA1A, TMED3,
SLC25A1, DENND4B, SF3B2, DLGAP5, CGGBP1, FAM20B, PRPF6, EXOSC8, NELFB, GNB2, PARN, AURKB, LYSET, UBE2S, ACOD1, POLK, SHCBP1, RALY, SNRPC, ADISSP, MLST8
